Organism: Homo sapiens
Source: Harmonizome dataset LINCS L1000 CMAP CRISPR Knockout Consensus Signatures
Set type: gene perturbation
Association: gene-gene associations by differential expression of gene A following perturbation of gene B
Measurement: gene expression by L1000 assay

Increased expression (249):
NVL, MAP7, DEGS1, PTK2, PEG10, RNASE1, MBL2, AMDHD2, ARHGAP29, PLAAT3, SCGB2A1, SPINK2, SCGB1D2, MCOLN1, CXCL14, KLK5, CTSD, TIMP3, CCNG2, NOTCH1, STK26, NEAT1, CTSV, WASL, TSPAN13,
CLEC3B, SELENOP, IPO13, PERP, S100A4, WSB1, SC5D, SLC16A6, NINJ2, REEP1, COMP, KRT14, PTK2B, CDA, SLC39A8, RXRA, STK10, H1-2, FST, RHOD, HTATIP2, CGA, CNIH4, CYP26B1, CHKA,
EXPH5, CHN2, ENPP1, PPL, CP, CXCL9, AMOTL2, NFATC3, PLK2, DCLK1, ABCA2, ABCG1, GAS6, LGR4, PILRB, EPCAM, MEST, DSP, EML3, PRKCZ, CKS2, LAMP5, SIRT3, DKFZP586I1420, CLDN3,
GADD45A, LPCAT1, CTBP2, FASN, PLEKHM1, SNAI2, CDH11, PNN, CREB1, S100A2, KIF5B, PDPK1, DDX39A, FRZB, ADGRF5, RGS16, HSPA4L, KHDRBS3, BASP1, TPSAB1, CPM, CBX1, BAD, NBPF10, HAUS3,
LDOC1, SKIC2, TM7SF2, CST6, MIR22HG, ELN, PLS3, AKAP9, SLC39A6, RAB40B, TJP2, PLXNC1, PAXIP1, MEIS1, APOD, PKP2, ARG1, PRSS8, CCL13, SCGB2A2, WDR26, TMPRSS4, HMGB3, CRY1, SWAP70,
ACTN4, CLDN4, RAB9A, PIK3C2A, ADK, RAB20, SSH1, PLEC, SIX1, KLF13, SLBP, LPAR1, MECOM, ESR1, GULP1, KRT17, SERPINF1, RBBP6, FAM30A, TAF9, IGHMBP2, DNMT1, REC8, SLC20A1, CD9,
VTCN1, PLA2G7, POLR2L, CD22, BCAT2, FNBP1, SGMS1, SMPDL3A, ENPP2, CILP, MYO1B, HERC1, NOTCH2NLA, AHR, GSE1, ELOC, BPHL, RCAN2, EXT1, PDGFC, SEPTIN10, PCSK6, EVA1B, AP2A2, TFAM,
CTSK, KMT5B, EXOSC4, PFN2, DUSP11, CCL19, TEX30, COBLL1, ADCY9, DNAJA3, KPNA2, GUCY1A1, MGRN1, NUP210, FAM110B, MXD4, ESRP2, GPR88, RIN2, AGAP1, H2BC5, FBLN2, COL9A3, IL18, CCNL2,
CHIC2, NPTN, TCEAL9, DDAH1, LIMA1, ASPN, CADM1, AMIGO2, TNS3, SKP2, PPP4R3A, MAPK8IP3, THBS1, BCAR3, H2BC12, SLC38A1, ARHGAP35, TPD52, CYP2C8, SLC26A2, TBC1D9, TMT1A, ABHD6, EIF4G3, CITED2,
LRRC15, TRAPPC8, ADCY1, RPS6KA5, COL18A1, MARK2, PLA2G12A, GNG10, ADAM8, TMEM106C, SCUBE2, ADGRG2, TPP2, EFNB2, CLU, TMEM126B, EHF, TCTA, ANKRD10, LSS, DDC, USP32P2, RAB38, RIDA

Decreased expression (248):
IKBKE, PRKCA, GLOD4, AKR1B10, MYBPC1, NTS, SYNM, LGALS13, FABP7, TFF1, NIBAN1, CXCL8, SPRR3, GPX2, FHL1, CCL20, CSGALNACT1, MT1X, MAL, DUOX2, MMP12, RARRES1, DES, FXYD5, ANXA1,
ERAP2, PRAME, CNN1, GYPC, LYZ, NEBL, TCN1, MMP7, TPM2, MAGEA3, KRT13, S100A8, CEMIP, SLC4A4, KCNJ16, NRN1, PI3, IFI16, PDE4B, HBB, AKAP12, BHLHE41, SPARC, EIF5A, PITX3,
S100P, MME, ALOX5, GUCY2C, SRGN, GALNT12, TNFAIP3, CXCL5, DHRS3, S100A7, ALCAM, MUC5AC, DIRAS3, NQO1, SELL, IL7R, OAS2, FXYD3, MT1F, CEACAM5, ATP10B, OLFM4, PLAUR, SRPX2, TRIM22,
PADI2, DAXX, LRRN3, COQ8A, CHEK2, AKT3, NTRK2, MT1H, MT1HL1, AK4, LMOD1, GIMAP4, CDH2, S100A9, IL33, CREB3L1, CTSS, LPAR6, SRPX, LY6D, DLK1, RNASET2, FCGBP, PDE8B, GABRP,
DEFA5, DHRS2, HERC6, RGS4, FHIT, TNNC1, LRP4, WNT5A, HEPH, OXTR, MTMR11, ISG20, LXN, MT1G, ROBO1, TNFSF10, CD38, SORBS2, DOK5, UCHL1, CYP3A5, AQP3, UGT2B28, HOMER1, HSPB7,
FAR2, CD53, ITK, ITGA5, MGP, SMAGP, HERC5, ZFP36L2, TGM2, MUC4, CD200, GBP2, MYO1C, SAMHD1, MSLN, RGS10, EPS8L3, CIAO3, MPO, GABRB1, STEAP1, LTF, CPQ, ALOX5AP, GPA33,
PKIA, IL15, NCAM1, ATF3, SORBS1, DLST, STAT5A, RCAN1, GLIPR1, FAM171A1, C1S, ALDH3B2, SERPINA3, ARHGAP15, ERGIC3, DRC9, SHFL, APOL1, LGALS3BP, VIM, LDB3, PRKCQ, ACTG2, MYH11, LBH,
GIMAP5, SLN, PLSCR1, SSPN, LAMA4, IMPDH2, MT1M, CXCL12, EPB41L1, CD1B, ACTC1, PDZK1IP1, SCD5, MX1, LCN2, SP100, NME4, MOXD1, VIPR1, KRT20, FMO2, KRT15, ADD3, VCAN, POU4F1,
FABP6, CNR1, TEAD4, EIF4EBP1, SLC2A5, GPD1L, GPM6A, IL1RN, CD2, PRUNE2, SFRP1, IL2RG, VWF, LMNB1, CSRP3, CFD, LY96, C7, MYL2, MAGEA12, LGALS9, BCL2L14, CTSE, SLC2A3, DSG3,
SMARCD2, DNTT, OAS1, FGF2, ABLIM1, SLC16A4, APOL2, DDX11, FOXJ2, TMED3, FANCA, ELF3, DPYSL3, KCNMB1, EDN3, TMPRSS11D, AQP4, RAG1, CMPK1, MAB21L2, PRKD3, TPK1, DYRK4

Set: SPATA5L1
spermatogenesis associated 5-like 1.  (NCBI Entrez Gene Database, 79029)
Link: https://ncbi.nlm.nih.gov/gene/79029
